Organism: Homo sapiens
Source: Enrichr library LINCS L1000 Chem Pert
Set type: genes differentially expressed after treatment with a drug or compound
Resource: https://clue.io/

Up-regulated or higher (68):
ACTA1, ALDH1A1, ANXA4, AP1M2, ARL3, BCL6, CAPN1, CASP7, CCDC92, CDH1, CLIC5, CLU, COL11A1, CP, CRIP1, CRYAB, CTSD, CYP4B1, DAXX, DEFB1, DMAC2L, EIF4B, EPHX1, FABP4, FGFR4,
FXYD2, GPNMB, GSTA1, H2AC6, HBB, HCFC1R1, HMOX1, IFI27, KRT14, LBH, MSLN, MUC1, MUC16, MUC5B, NEAT1, NEU1, NUPR1, OPTN, PAX8, PDGFRL, PDZK1, PDZK1IP1, PLEKHB1, RGS13, S100A10,
SCNN1A, SCPEP1, SDC4, SEL1L3, SELENOP, SERPINA1, SLPI, SORBS3, STAT1, TAPBP, TNFAIP2, TNNC1, TNNT1, TNS3, TSC22D1, UCP2, UGDH, WFDC2

Down-regulated or lower (68):
- ADORA2B (adenosine A2b receptor)
- AGPAT5 (1-acylglycerol-3-phosphate O-acyltransferase 5)
- ALDH1A3 (aldehyde dehydrogenase 1 family member A3)
- AREG (amphiregulin)
- ARL4C (ARF like GTPase 4C)
- CCDC86 (coiled-coil domain containing 86)
- CDC42EP3 (CDC42 effector protein 3)
- CH25H (cholesterol 25-hydroxylase)
- CHIC2 (cysteine rich hydrophobic domain 2)
- CLC (Charcot-Leyden crystal galectin)
- CNN1 (calponin 1)
- CSGALNACT1 (chondroitin sulfate N-acetylgalactosaminyltransferase 1)
- CTSZ (cathepsin Z)
- CXCL1 (C-X-C motif chemokine ligand 1)
- CXCL8 (C-X-C motif chemokine ligand 8)
- DDX21 (DExD-box helicase 21)
- DDX3Y (DEAD-box helicase 3 Y-linked)
- DKK1 (dickkopf Wnt signaling pathway inhibitor 1)
- DUSP4 (dual specificity phosphatase 4)
- DUSP6 (dual specificity phosphatase 6)
- EFEMP1 (EGF-like fibulin extracellular matrix protein 1)
- EIF5A (eukaryotic translation initiation factor 5A)
- ENC1 (ectodermal-neural cortex 1)
- ETV1 (ETS variant transcription factor 1)
- ETV5 (ETS variant transcription factor 5)
- FABP5 (fatty acid binding protein 5)
- FHL2 (four and a half LIM domains 2)
- FOSL1 (FOS like 1, AP-1 transcription factor subunit)
- FXYD5 (FXYD domain containing ion transport regulator 5)
- G0S2 (G0/G1 switch 2)
- GAL (galanin and GMAP prepropeptide)
- GPM6B (glycoprotein M6B)
- HBEGF (heparin binding EGF like growth factor)
- HES1 (hes family bHLH transcription factor 1)
- HP (haptoglobin)
- IER3 (immediate early response 3)
- IER5 (immediate early response 5)
- IGLL1 (immunoglobulin lambda like polypeptide 1)
- INHBA (inhibin subunit beta A)
- MAFF (MAF bZIP transcription factor F)
- MGLL (monoglyceride lipase)
- NIBAN1 (niban apoptosis regulator 1)
- NPTX1 (neuronal pentraxin 1)
- NPY (neuropeptide Y)
- PDE4B (phosphodiesterase 4B)
- PDGFRA (platelet derived growth factor receptor alpha)
- PHLDA1 (pleckstrin homology like domain family A member 1)
- PHLDA2 (pleckstrin homology like domain family A member 2)
- PLAC8 (placenta associated 8)
- PLOD2 (procollagen-lysine,2-oxoglutarate 5-dioxygenase 2)
- PRSS2 (serine protease 2)
- PRSS3 (serine protease 3)
- RGS2 (regulator of G protein signaling 2)
- RPS4Y1 (ribosomal protein S4 Y-linked 1)
- SERPINE2 (serpin family E member 2)
- SFRP1 (secreted frizzled related protein 1)
- SLC16A3 (solute carrier family 16 member 3)
- SPOCK1 (SPARC (osteonectin), cwcv and kazal like domains proteoglycan 1)
- SPTBN1 (spectrin beta, non-erythrocytic 1)
- STC1 (stanniocalcin 1)
- STEAP3 (STEAP3 metalloreductase)
- STX1A (syntaxin 1A)
- TAOK3 (TAO kinase 3)
- TGFBI (transforming growth factor beta induced)
- TMEM158 (transmembrane protein 158)
- TNC (tenascin C)
- TUBB6 (tubulin beta 6 class V)
- VCAN (versican)

Gene list: LJP007 HCC515 24H-ibrutinib-3.33
